Organism: Homo sapiens
Source: Enrichr library LINCS L1000 Chem Pert
Set type: genes differentially expressed after treatment with a drug or compound
Resource: https://clue.io/

Up-regulated or higher (42):
- CRB1 (crumbs cell polarity complex component 1)
- ZNF93 (zinc finger protein 93)
- ZYX (zyxin)
- CD86 (CD86 molecule)
- AKR1C1 (aldo-keto reductase family 1 member C1)
- ZNRF4 (zinc and ring finger 4)
- CDK5RAP3 (CDK5 regulatory subunit associated protein 3)
- ATXN7L1 (ataxin 7 like 1)
- KAT7 (lysine acetyltransferase 7)
- CIB2 (calcium and integrin binding family member 2)
- NR1I2 (nuclear receptor subfamily 1 group I member 2)
- PSMA7 (proteasome 20S subunit alpha 7)
- ZNF84 (zinc finger protein 84)
- ZPBP (zona pellucida binding protein)
- ART3 (ADP-ribosyltransferase 3 (inactive))
- BBS4 (Bardet-Biedl syndrome 4)
- HCG4B (HLA complex group 4B)
- ZNHIT3 (zinc finger HIT-type containing 3)
- POLR1HASP (POLR1H antisense, pseudogene)
- ZSCAN12 (zinc finger and SCAN domain containing 12)
- ZSCAN16 (zinc finger and SCAN domain containing 16)
- ZZEF1 (zinc finger ZZ-type and EF-hand domain containing 1)
- FAS (Fas cell surface death receptor)
- RAB31 (RAB31, member RAS oncogene family)
- ZP2 (zona pellucida glycoprotein 2)
- ZRSR2 (zinc finger CCCH-type, RNA binding motif and serine/arginine rich 2)
- PRY (PTPN13 like Y-linked)
- ABCD3 (ATP binding cassette subfamily D member 3)
- ZNF839 (zinc finger protein 839)
- HNRNPL (heterogeneous nuclear ribonucleoprotein L)
- BBX (BBX high mobility group box domain containing)
- NOL7 (nucleolar protein 7)
- RPL31 (ribosomal protein L31)
- CA14 (carbonic anhydrase 14)
- ZNF787 (zinc finger protein 787)
- UTP25 (UTP25 small subunit processome component)
- ZNHIT6 (zinc finger HIT-type containing 6)
- SPATA6 (spermatogenesis associated 6)
- ZNHIT1 (zinc finger HIT-type containing 1)
- ZNF783 (zinc finger protein 783)
- CYP1A1 (cytochrome P450 family 1 subfamily A member 1)
- CACTIN (cactin, spliceosome C complex subunit)

Down-regulated or lower (69):
- CMPK1 (cytidine/uridine monophosphate kinase 1)
- NRSN2 (neurensin 2)
- THRA (thyroid hormone receptor alpha)
- ALDH7A1 (aldehyde dehydrogenase 7 family member A1)
- CDH3 (cadherin 3)
- FGF14 (fibroblast growth factor 14)
- CPNE3 (copine 3)
- INVS (inversin)
- CHD8 (chromodomain helicase DNA binding protein 8)
- MYO10 (myosin X)
- H2BC8 (H2B clustered histone 8)
- DDX31 (DEAD-box helicase 31)
- NPAS2 (neuronal PAS domain protein 2)
- ITGA2 (integrin subunit alpha 2)
- TAFAZZIN (tafazzin, phospholipid-lysophospholipid transacylase)
- IL27RA (interleukin 27 receptor subunit alpha)
- CCDC25 (coiled-coil domain containing 25)
- TADA3 (transcriptional adaptor 3)
- OAS1 (2'-5'-oligoadenylate synthetase 1)
- AKR1C3 (aldo-keto reductase family 1 member C3)
- CEBPD (CCAAT enhancer binding protein delta)
- ATF5 (activating transcription factor 5)
- NRCAM (neuronal cell adhesion molecule)
- IL17RC (interleukin 17 receptor C)
- RELB (RELB proto-oncogene, NF-kB subunit)
- DLEC1 (DLEC1 cilia and flagella associated protein)
- CYLD (CYLD lysine 63 deubiquitinase)
- ARHGEF18 (Rho/Rac guanine nucleotide exchange factor 18)
- CLCN7 (Cl-/H+ antiporter 7)
- APMAP (adipocyte plasma membrane associated protein)
- NRTN (neurturin)
- HUNK (hormonally up-regulated Neu-associated kinase)
- SLC25A13 (solute carrier family 25 member 13)
- PPFIBP2 (PPFIB scaffold protein 2)
- ZNF451 (zinc finger protein 451)
- IL1R1 (interleukin 1 receptor type 1)
- HUS1 (HUS1 checkpoint clamp component)
- DNASE2 (deoxyribonuclease 2, lysosomal)
- GAPDH (glyceraldehyde-3-phosphate dehydrogenase)
- CNOT3 (CCR4-NOT transcription complex subunit 3)
- KRIT1 (KRIT1 ankyrin repeat containing)
- TRPM3 (transient receptor potential cation channel subfamily M member 3)
- COPS7B (COP9 signalosome subunit 7B)
- TM4SF1 (transmembrane 4 L six family member 1)
- CD24 (CD24 molecule)
- PLXND1 (plexin D1)
- AKAP13 (A-kinase anchoring protein 13)
- NRXN2 (neurexin 2)
- CCL18 (C-C motif chemokine ligand 18)
- NR4A3 (nuclear receptor subfamily 4 group A member 3)
- ACAA2 (acetyl-CoA acyltransferase 2)
- SGCB (sarcoglycan beta)
- AVEN (apoptosis and caspase activation inhibitor)
- DRD1 (dopamine receptor D1)
- LPCAT4 (lysophosphatidylcholine acyltransferase 4)
- IFI44L (interferon induced protein 44 like)
- PROM1 (prominin 1)
- KLF9 (KLF transcription factor 9)
- HMBS (hydroxymethylbilane synthase)
- ATP2B1 (ATPase plasma membrane Ca2+ transporting 1)
- CNOT8 (CCR4-NOT transcription complex subunit 8)
- ESR1 (estrogen receptor 1)
- KCNJ16 (potassium inwardly rectifying channel subfamily J member 16)
- KATNA1 (katanin catalytic subunit A1)
- ALOX5AP (arachidonate 5-lipoxygenase activating protein)
- HSPG2 (heparan sulfate proteoglycan 2)
- CHRNG (cholinergic receptor nicotinic gamma subunit)
- DYRK1B (dual specificity tyrosine phosphorylation regulated kinase 1B)
- ACOX3 (acyl-CoA oxidase 3, pristanoyl)

Set: CPC012 NPC 24H-BRD-K88708949-10.0
